Tadalafil_HS-578T
Homo sapiens, Harmonizome dataset Tahoe Therapeutics Tahoe 100M Perturbation Atlas

Tadalafil perturbation in HS-578T cell line (Tahoe Therapeutics)

Set type: drug perturbation
Association: gene-drug perturbation associations by differential expression of gene following drug perturbation
Measurement: gene expression by RNA-seq

Increased expression (100):
- TRIO (trio Rho guanine nucleotide exchange factor)
- ATP13A3 (ATPase 13A3)
- CADM1 (cell adhesion molecule 1)
- FNDC3B (fibronectin type III domain containing 3B)
- UBR5 (ubiquitin protein ligase E3 component n-recognin 5)
- SPAG9 (sperm associated antigen 9)
- KLF7 (KLF transcription factor 7)
- ZNF292 (zinc finger protein 292)
- SMAD3 (SMAD family member 3)
- QKI (QKI, KH domain containing RNA binding)
- PTK2 (protein tyrosine kinase 2)
- ELL2 (elongation factor for RNA polymerase II 2)
- PDE10A (phosphodiesterase 10A)
- ZFAND3 (zinc finger AN1-type containing 3)
- ADAM17 (ADAM metallopeptidase domain 17)
- RICTOR (RPTOR independent companion of MTOR complex 2)
- ESYT2 (extended synaptotagmin 2)
- SOD2 (superoxide dismutase 2)
- ARRDC3 (arrestin domain containing 3)
- TSC22D2 (TSC22 domain family member 2)
- HIVEP2 (HIVEP zinc finger 2)
- TNFRSF10B (TNF receptor superfamily member 10b)
- RNF145 (ring finger protein 145)
- NAMPT (nicotinamide phosphoribosyltransferase)
- RAB6A (RAB6A, member RAS oncogene family)
- USP3 (ubiquitin specific peptidase 3)
- RASA2 (RAS p21 protein activator 2)
- POSTN (periostin)
- RLF (RLF zinc finger)
- PPP2R2A (protein phosphatase 2 regulatory subunit Balpha)
- CCNL1 (cyclin L1)
- AKT3 (AKT serine/threonine kinase 3)
- YWHAQ (tyrosine 3-monooxygenase/tryptophan 5-monooxygenase activation protein theta)
- TNIP1 (TNFAIP3 interacting protein 1)
- MRTFA (myocardin related transcription factor A)
- CAMTA1 (calmodulin binding transcription activator 1)
- UBA6 (ubiquitin like modifier activating enzyme 6)
- GOLGA4 (golgin A4)
- UGCG (UDP-glucose ceramide glucosyltransferase)
- ERO1A (endoplasmic reticulum oxidoreductase 1 alpha)
- MARCHF6 (membrane associated ring-CH-type finger 6)
- RYBP (RING1 and YY1 binding protein)
- ADAM9 (ADAM metallopeptidase domain 9)
- P4HA1 (prolyl 4-hydroxylase subunit alpha 1)
- FMNL2 (formin like 2)
- COG5 (component of oligomeric golgi complex 5)
- KMT2E (lysine methyltransferase 2E (inactive))
- GRB10 (growth factor receptor bound protein 10)
- SPARC (secreted protein acidic and cysteine rich)
- EPS8 (EGFR pathway substrate 8, signaling adaptor)
- DYRK1A (dual specificity tyrosine phosphorylation regulated kinase 1A)
- FXR1 (FMR1 autosomal homolog 1)
- PARP8 (poly(ADP-ribose) polymerase family member 8)
- PTBP2 (polypyrimidine tract binding protein 2)
- NDRG1 (N-myc downstream regulated 1)
- DPYSL3 (dihydropyrimidinase like 3)
- RERE (arginine-glutamic acid dipeptide repeats)
- CLINT1 (clathrin interactor 1)
- SETD5 (SET domain containing 5)
- MYO1B (myosin IB)
- CTNNA1 (catenin alpha 1)
- HELZ (helicase with zinc finger)
- SPOCK1 (SPARC (osteonectin), cwcv and kazal like domains proteoglycan 1)
- KDM7A (lysine demethylase 7A)
- CYLD (CYLD lysine 63 deubiquitinase)
- ARHGAP29 (Rho GTPase activating protein 29)
- KMT2C (lysine methyltransferase 2C)
- NAV2 (neuron navigator 2)
- DENND5A (DENN domain containing 5A)
- PDS5B (PDS5 cohesin associated factor B)
- FOXJ3 (forkhead box J3)
- TNPO1 (transportin 1)
- TBL1XR1 (TBL1X/Y related 1)
- FAT1 (FAT atypical cadherin 1)
- GSK3B (glycogen synthase kinase 3 beta)
- PUM2 (pumilio RNA binding family member 2)
- RBM39 (RNA binding motif protein 39)
- PDE8A (phosphodiesterase 8A)
- RHEB (Ras homolog, mTORC1 binding)
- NPEPPS (aminopeptidase puromycin sensitive)
- PPP1CB (protein phosphatase 1 catalytic subunit beta)
- MIER1 (MIER1 transcriptional regulator)
- TFG (trafficking from ER to golgi regulator)
- RIPK2 (receptor interacting serine/threonine kinase 2)
- VAPA (VAMP associated protein A)
- ITGB1 (integrin subunit beta 1)
- ANLN (anillin, actin binding protein)
- MED13L (mediator complex subunit 13L)
- PTPRJ (protein tyrosine phosphatase receptor type J)
- PSME4 (proteasome activator subunit 4)
- AZIN1 (antizyme inhibitor 1)
- TOP2B (DNA topoisomerase II beta)
- COPA (coat protein complex I subunit alpha)
- RAB8B (RAB8B, member RAS oncogene family)
- BHLHE40 (basic helix-loop-helix family member e40)
- RNF24 (ring finger protein 24)
- MBOAT2 (membrane bound glycerophospholipid O-acyltransferase 2)
- RBPJ (recombination signal binding protein for immunoglobulin kappa J region)
- DLG1 (discs large MAGUK scaffold protein 1)
- WSB1 (WD repeat and SOCS box containing 1)

Decreased expression (100):
IGFBP3 VIM FN1 HSPA5 HSP90B1 CDH13 COL1A1 COL6A3 PSD3 GAPDH MT2A FBN1 TIMP3 ZBTB20 ASPH TMSB10 CALR COL1A2 COL5A1 STC1 CANX HMGA2 ENO1 LOX TRPS1
ACTG1 DPYD ADAMTS6 TMEM158 GLIS3 DCBLD2 RPS8 RRBP1 CAVIN1 SEMA5A LIMS1 TGFBI NAV1 GOLGB1 ZBTB38 TMSB4X SERPINE1 ITGA2 EXT1 LDHA PLOD2 TPM4 HLA-B PABPC1 OXR1
COL6A2 EIF1 RND3 SLC24A3 IGFBP7 NEK10 LGALS1 ITPR1 PDE3A MAGI2 RPL30 MARCKS OSMR PFKFB4 RPL26 RPS3 AHNAK GFPT2 SERPINE2 RACK1 TM4SF1 ANKHD1 HDLBP FOXP1 TTC3
PAPPA S100A9 MT1X PDE4D ARFGAP3 ARHGAP22 P4HA2 SLC5A3 RPL12 RABGEF1 EFNA5 CNTN5 ABI3BP CAPZB CUX1 GJA1 DPYSL2 GNAS NKAIN3 F3 PDLIM5 ZSWIM6 PTMA MTDH EGR1
